# Genes Up-Regulated In Expression In Quadriceps Muscle Of 3 Mon Mbnl1 KO Myotonic Dystrophy Mice GSE14691

Organism: Mus musculus
Source: Enrichr library HDSigDB Mouse 2021
Set type: gene signatures collected for Huntington's disease research
Resource: https://www.hdinhd.org/

Genes (556):
Igbp1, Gadd45b, Tceal3, Il15, Mamdc2, Tcaim, St8sia2, Hspb7, Map2k3, Matr3, Ccn3, Sgcg, Nin, Wrap73, Bcar3, Zxdc, Pigq, H3c13, Agrn, Gramd1b, Klf5, Il13ra1, Prkd1, Myh8, Cacng1,
Phyhd1, Nfatc2, Cenpv, Eid1, Ip6k2, Ppargc1b, Tor3a, Coasy, Stub1, Cpd, Tnfrsf1a, Serhl, Hcfc1r1, Pla2g12a, Ppic, Odf2, Vps53, Glul, Cebpd, Cdc40, Hsd3b7, Paqr9, Fbln2, Khdc4, Ctnna3,
Lgals3bp, Retreg1, Evi2a, Tlr4, Tspan13, Irx3, Macf1, Tnfrsf19, Calml4, Lce1g, Plek, Inppl1, Myh3, Cdh13, Gys2, L3mbtl3, Micall1, Gimap6, Lrrn1, Ccdc136, Grb14, C1qtnf3, Hip1, Pam, Map1a,
Mllt3, Ift22, Gna13, Septin11, Mmd, Mgp, Dclk1, Lmcd1, Fbxl17, Fbp2, Mustn1, Phlda3, Mettl15, Ccndbp1, Spsb1, Galns, Rab13, Tnfrsf21, Htatip2, Ypel2, Klhl41, Mrpl9, Wdr6, Arpp21, Lamtor1,
Hspb3, Eif4a1, Ppm1k, Pde10a, Fam13a, Rrad, Bgn, Ppp2r5c, Afmid, Tbc1d1, Gpnmb, Cpeb2, Ucp2, Pnrc2, Mtx3, Rrm2, Cyld, Plekho1, Sulf1, Hmgn2, Arhgef12, Nxn, Trdn, Galnt7, Edem1,
Slc2a1, Eda2r, Hacl2, Wdr13, Perp, Ptx3, Shmt1, Atp2b3, Lztfl1, Tubb6, Pibf1, Pcbd2, Anxa4, Rars2, Ttc39c, Synpo2l, Arl6ip5, Cited2, Tjap1, Ehd4, Aopep, Fndc10l, Arhgef37, Camk1d, Irf5,
Fyco1, Pacrg, Ece2, Acer2, Dot1l, Aig1, Sbk1, Myl12b, Strn4, Chodl, Neu2, Myl4, Lmna, Pcmt1, Mtfr1, Anxa2, Lgals3, Sptssa, Fntb, Pum3, Myo1a, Grb2, Abracl, Nbr1, Arrdc3,
Pigx, Speg, Lrp2bp, Nudt5, Reep5, Nop16, Tmem52, Noct, Cntnap2, Tceal8, Tmem62, Prrc1, Rom1, Rgcc, Depp1, Fmo2, Pigbos1, Lnpk, Phgdh, Cux1, Pde8a, Pold4, Flrt2, Myh10, Tmem183a,
H2ac20, Sike1, Hmgb3, Hlx, Mapkap1, Sestd1, Gbp2b, Gabbr1, Sec14l5, Acot10, Pttg1ip, Cd44, Fam241a, Igf2, Mettl21a, Nes, Fam120c, Rasa2, Ly6e, Dgkz, Hnrnpdl, Gbe1, Fbxl16, Gch1, Thbs4,
Gcsh, Smtnl1, Tafa5, Cd276, Naprt, Fhl1, H2aj, Khnyn, Ighm, B3gnt2, Qsox1, Cdk6, Dmp1, Morn2, Synj1, Spp1, Tmem50b, Ccn1, Aspa, Sesn3, Serinc5, Trim37, Cyb5r3, Nosip, Helb,
Rad52, Obsl1, Postn, Mcrs1, Rbm38, Uba7, Pdlim3, Fbl, Asrgl1, Pxdn, Pdxdc1, Ms4a7, Itgav, Srpx2, Rab11fip5, Col4a1, Gprc5b, Ppp2r1b, Tceal7, Vegfd, Micu2, Prune2, Ifit3, Hfe, Rusc2,
Prkg1, Ube2h, Smad1, Mknk2, Stmn1, Rtp4, Flnc, Kank1, Nrbf2, Atp9a, Fgfbp3, Klhl23, Tomm20, Cdkl2, P2ry14, Prkcz, Nox4, Prom1, Cdkn1a, Comp, Idh1, Kcnc4, Ifih1, Atxn10, St6galnac4,
Myof, Dab2, Sctr, Cobl, Rfx2, Plcb4, Stk17b, Lyrm2, Tnks, Tnc, Sin3a, Riiad1, Apol6, Cgrrf1, Ncam1, Opn1mw, Cog6, Runx1, Prkci, Psmd5, Ppp1r12b, Lypd6, Mrps12, Cflar, Krt18,
Med26, Gpr34, Kcna7, Srpk2, Cpsf1, Arhgap44, Pex6, Cblb, Sap30, Mthfd2l, Sgip1, Col8a1, Fabp5, Uchl1, Ccng2, Tcaf1, Acad9, Rfx5, Scnm1, Art3, Gpx1, Rnf115, Akirin2, Tppp3, Ifitm2,
Spcs2, P3h2, Nt5c2, Otub2, Oga, Plp2, Ank3, Kalrn, Phykpl, Pgm5, Rab40b, Map4, Popdc1, Nploc4, Arpp19, Galnt15, Ccpg1, Ube4b, Mapk8ip3, Fem1c, Krt222, Slc22a4, Sspn, Zdhhc4, Emc10,
Yap1, Ptms, Snhg8, Twsg1, Rps6ka3, Kcnq5, Iffo1, Fstl1, Tmed10, Atrnl1, Rtn3, Col14a1, Actn2, Trim47, Tmem38b, Chml, Mmp2, Mppe1, Ifit2, Stau2, Aspn, Cndp2, Wbp1, Ncf4, Ap1s2,
Gga2, Camta1, Cnksr1, Itga5, Camk2d, Cfap36, Ankrd37, Sync, Mtx2, Pfkfb1, Septin8, Ncs1, Sat1, Ccdc141, S100a4, Ptprd, Rras, Ice1, Meg3, Mrc1, Klhdc1, Rtn4, Rgs2, Rnf123, Sec61g,
Tsacc, Mrpl48, Myo5a, Nt5c, Ctss, Cuzd1, Actr1b, Asb12, Lgals9, Birc5, Dtx3l, Armh4, Thbs3, Dixdc1, Col24a1, Cdc42, Adamtsl4, Gys1, Tceal5, Dock10, Gca, Lims1, Ifi27l2b, Slc8a3, Tec,
Kbtbd11, Lrp11, Ankrd1, Ccdc69, Mvp, Ppfibp1, Otulin, Spag5, Gng2, Snx13, Spg11, Zc3h6, Eid2, Itgb1, Atp1b4, Fbxl20, Anxa1, Calm3, Ube4a, Wdfy1, Bex1, Lancl1, Cilp, Hsf2bp, Asap2,
Hexb, Mob1b, Sgms2, Edil3, Prg4, Atp1a2, Magohb, Hmgn3, Cd68, Usp28, Sacs, Nudt16, H2ac19, Sorbs1, Mybpc1, Aspscr1, Pigo, Asph, Phkg2, Plpp5, Eny2, Mybph, Lrrc3b, Ccni, Rnf122,
Nsa2, Vim, Nfkbia, Kcnc1, Opn3, Frat2, Ankrd10, Pik3cb, App, Cspg4, Slc47a1, Cetn3, Pmm1, Snap47, Ahnak2, Sln, Iqgap1, Trim7, Rnf13, F2r, Traf3, Dus2, Slco5a1, Polr1d, Hnrnpa1,
Pak1, Slc43a2, Tram2, Hspa2, Ivd, Uvrag, Col7a1, Xbp1, Irf9, Tnnt2, Fam171b, Psmd4, Prdm2, Prcc, Snn, Ablim1, Cd109, Inpp4a, Mcat, Msto1, Ctxn3, Vma21, Ctsc, Inca1, Tln1,
Mkrn1, Camk2b, Zdbf2, Nol3, Prepl, Cpne2

Study: GSE14691
